torasemide-5057
Homo sapiens, Enrichr library Old CMAP

Set type: genes differentially expressed after treatment with a drug or compound
Resource: http://www.broadinstitute.org/cmap/

Up-regulated or higher (100):
MAPK11, GRM7, IFI44, RAB26, NDUFB7, ADAP2, SYT13, SLC9A7, IL17RB, ARSA, NAA80, FGFR1, GRK2, TCL6, MIIP, FN1, MILR1, DPF1, DLX4, KIAA0319L, GRK5, LINC00597, ATAT1, PDCD6, APAF1,
ZNF287, STAT6, KCNAB1, NIPSNAP3B, ADARB1, FOLR1, DOK4, PRELID3A, CCDC186, NR4A1, COQ7, MVD, TFAP2C, L3MBTL1, TCF15, RRAD, GABRB2, SDHB, ALDH2, ENTPD1, APOE, THOC5, SEMA3B, MVB12B, SCN1B,
PCDH12, DCTN1, VPS53, HEATR6, FGF1, MDM2, LIG3, BMP6, TOP3A, LMNA, ERO1B, GSTT2, DACH1, ZNF205, PLCD1, RAPGEF5, AKR7A3, FZD1, WT1, ITGA7, DGKA, STX16, ENG, TNK2, NEBL,
NR4A2, SETD1A, COL1A1, CR1, SLC39A9, SIRT5, SLC48A1, DUSP13B, CPZ, MAP3K13, PPIL2, ICOSLG, ACSS3, THBS3, FLJ00049, RYR2, FUBP1, MTCP1, MUC1, MUC8, TGM4, AGFG1, KLHL25, GPRIN2, OR10H1

Down-regulated or lower (100):
- ABTB2 (ankyrin repeat and BTB domain containing 2)
- ALPK1 (alpha kinase 1)
- ANXA2P1 (annexin A2 pseudogene 1)
- ARFGAP1 (ARF GTPase activating protein 1)
- ARL14 (ARF like GTPase 14)
- B9D2 (B9 domain containing 2)
- BACH2 (BACH transcriptional regulator 2)
- BCKDHA (branched chain keto acid dehydrogenase E1 subunit alpha)
- BMP15 (bone morphogenetic protein 15)
- BRINP2 (BMP/retinoic acid inducible neural specific 2)
- BTF3P12 (basic transcription factor 3 pseudogene 12)
- CDK3 (cyclin dependent kinase 3)
- CDKL3 (cyclin dependent kinase like 3)
- CGREF1 (cell growth regulator with EF-hand domain 1)
- CNN1 (calponin 1)
- CRADD (CARD and death domain containing adaptor protein)
- CREB5 (cAMP responsive element binding protein 5)
- CRELD1 (CRELD disulfide isomerase 1)
- CSF1R (colony stimulating factor 1 receptor)
- CXCL2 (C-X-C motif chemokine ligand 2)
- CYP2R1 (cytochrome P450 family 2 subfamily R member 1)
- CYP7B1 (cytochrome P450 family 7 subfamily B member 1)
- DRC4 (dynein regulatory complex subunit 4)
- EDAR (ectodysplasin A receptor)
- EGF (epidermal growth factor)
- EPB41L5 (erythrocyte membrane protein band 4.1 like 5)
- ETS1 (ETS proto-oncogene 1, transcription factor)
- EXOSC1 (exosome component 1)
- GLS2 (glutaminase 2)
- GPC3 (glypican 3)
- H1-6 (H1.6 linker histone, cluster member)
- H3C3 (H3 clustered histone 3)
- HNRNPA3P1 (heterogeneous nuclear ribonucleoprotein A3 pseudogene 1)
- HROB (homologous recombination factor with OB-fold)
- HYAL3 (hyaluronidase 3)
- IFNA17 (interferon alpha 17)
- IFT54 (intraflagellar transport 54)
- IGFLR1 (IGF like family receptor 1)
- IL15RA (interleukin 15 receptor subunit alpha)
- INCENP (inner centromere protein)
- ISYNA1 (inositol-3-phosphate synthase 1)
- KIF13B (kinesin family member 13B)
- LAMC3 (laminin subunit gamma 3)
- LIMS2 (LIM zinc finger domain containing 2)
- LMO7 (LIM domain 7)
- LOC100129250
- LOC100287590
- LOC729806
- LRFN3 (leucine rich repeat and fibronectin type III domain containing 3)
- LRRC37A4P (leucine rich repeat containing 37 member A4, pseudogene)
- LRRK1 (leucine rich repeat kinase 1)
- LY96 (lymphocyte antigen 96)
- MAP3K7CL (MAP3K7 C-terminal like)
- MGC12488
- MGP (matrix Gla protein)
- MTA2 (metastasis associated 1 family member 2)
- MUC2 (mucin 2, oligomeric mucus/gel-forming)
- NACA2 (nascent polypeptide associated complex subunit alpha 2)
- NEAT1 (nuclear paraspeckle assembly transcript 1)
- OLFML2A (olfactomedin like 2A)
- OR2F1 (olfactory receptor family 2 subfamily F member 1)
- OSBP2 (oxysterol binding protein 2)
- PEX26 (peroxisomal biogenesis factor 26)
- PGPEP1 (pyroglutamyl-peptidase I)
- PKD1L1-AS1 (PKD1L1 antisense RNA 1)
- PLEKHB1 (pleckstrin homology domain containing B1)
- PLXNB3 (plexin B3)
- PPP2R3B (protein phosphatase 2 regulatory subunit B''beta)
- PRKCE (protein kinase C epsilon)
- PRSS53 (serine protease 53)
- PWAR5 (Prader Willi/Angelman region RNA 5)
- RAC3 (Rac family small GTPase 3)
- RELB (RELB proto-oncogene, NF-kB subunit)
- RGP1 (RGP1 partner of RAB6A GEF complex)
- RNF39 (ring finger protein 39)
- RNPEPL1 (arginyl aminopeptidase like 1)
- RPP25 (ribonuclease P/MRP subunit p25)
- SCUBE3 (signal peptide, CUB domain and EGF like domain containing 3)
- SDC3 (syndecan 3)
- SECISBP2 (SECIS binding protein 2)
- SERGEF (secretion regulating guanine nucleotide exchange factor)
- SLC1A5 (solute carrier family 1 member 5)
- SNPH (syntaphilin)
- SPTBN2 (spectrin beta, non-erythrocytic 2)
- SPTLC3 (serine palmitoyltransferase long chain base subunit 3)
- STEAP4 (STEAP4 metalloreductase)
- SULT1B1 (sulfotransferase family 1B member 1)
- SYNE3 (spectrin repeat containing nuclear envelope family member 3)
- TICAM1 (TIR domain containing adaptor molecule 1)
- TIMM50 (translocase of inner mitochondrial membrane 50)
- TPT1P8 (TPT1 pseudogene 8)
- TRAF2 (TNF receptor associated factor 2)
- TSC22D4 (TSC22 domain family member 4)
- TUBB4A (tubulin beta 4A class IVa)
- YY2 (YY2 transcription factor)
- ZDHHC24 (zDHHC palmitoyltransferase 24)
- ZNF37BP (zinc finger protein 37B, pseudogene)
- ZNF446 (zinc finger protein 446)
- ZNF529 (zinc finger protein 529)
- ZNF652 (zinc finger protein 652)
